Organism: Homo sapiens
Source: Harmonizome dataset CMAP Signatures of Differentially Expressed Genes for Small Molecules
Set type: small molecule perturbation
Association: gene-small molecule associations by differential expression of gene following small molecule perturbation
Measurement: gene expression by microarray

Increased expression (97):
- H6PD (hexose-6-phosphate dehydrogenase/glucose 1-dehydrogenase)
- RAB2A (RAB2A, member RAS oncogene family)
- PNMT (phenylethanolamine N-methyltransferase)
- SCN5A (sodium voltage-gated channel alpha subunit 5)
- TUT1 (terminal uridylyl transferase 1, U6 snRNA-specific)
- CRYBG2 (crystallin beta-gamma domain containing 2)
- UBTD1 (ubiquitin domain containing 1)
- WIPI2 (WD repeat domain, phosphoinositide interacting 2)
- IQCC (IQ motif containing C)
- NFKB2 (nuclear factor kappa B subunit 2)
- VGF (VGF nerve growth factor inducible)
- SLC39A2 (solute carrier family 39 member 2)
- PLD2 (phospholipase D2)
- CPM (carboxypeptidase M)
- IGHA1 (immunoglobulin heavy constant alpha 1)
- CYP2B7P (cytochrome P450 family 2 subfamily B member 7, pseudogene)
- CD2BP2 (CD2 cytoplasmic tail binding protein 2)
- CHN2 (chimerin 2)
- PCYT2 (phosphate cytidylyltransferase 2, ethanolamine)
- NIPAL2 (NIPA like domain containing 2)
- MIIP (migration and invasion inhibitory protein)
- DUSP26 (dual specificity phosphatase 26)
- RRAD (RRAD, Ras related glycolysis inhibitor and calcium channel regulator)
- APBB2 (amyloid beta precursor protein binding family B member 2)
- UNC45A (unc-45 myosin chaperone A)
- PRLH (prolactin releasing hormone)
- MTF1 (metal regulatory transcription factor 1)
- KCNJ5 (potassium inwardly rectifying channel subfamily J member 5)
- LAMA2 (laminin subunit alpha 2)
- HPGD (15-hydroxyprostaglandin dehydrogenase)
- BIRC7 (baculoviral IAP repeat containing 7)
- RPL7 (ribosomal protein L7)
- FSCN1 (fascin actin-bundling protein 1)
- RANBP3 (RAN binding protein 3)
- GNL1 (G protein nucleolar 1)
- DNAJC4 (DnaJ heat shock protein family (Hsp40) member C4)
- DAZAP1 (DAZ associated protein 1)
- PPARA (peroxisome proliferator activated receptor alpha)
- CPNE7 (copine 7)
- CACNA1A (calcium voltage-gated channel subunit alpha1 A)
- SPACA9 (sperm acrosome associated 9)
- KIF1C (kinesin family member 1C)
- ALAD (aminolevulinate dehydratase)
- ST6GAL1 (ST6 beta-galactoside alpha-2,6-sialyltransferase 1)
- TRIM29 (tripartite motif containing 29)
- USF2 (upstream transcription factor 2, c-fos interacting)
- PKD1 (polycystin 1, transient receptor potential channel interacting)
- APOE (apolipoprotein E)
- ZFHX2 (zinc finger homeobox 2)
- CAMKV (CaM kinase like vesicle associated)
- GAL (galanin and GMAP prepropeptide)
- LAIR2 (leukocyte associated immunoglobulin like receptor 2)
- PRB3 (proline rich protein BstNI subfamily 3)
- ATP8B2 (ATPase phospholipid transporting 8B2)
- FGFR1 (fibroblast growth factor receptor 1)
- ZC3H7B (zinc finger CCCH-type containing 7B)
- PTGES2 (prostaglandin E synthase 2)
- REM1 (RRAD and GEM like GTPase 1)
- HTR4 (5-hydroxytryptamine receptor 4)
- KIF25 (kinesin family member 25)
- CRKL (CRK like proto-oncogene, adaptor protein)
- MYT1 (myelin transcription factor 1)
- CALB2 (calbindin 2)
- SCN10A (sodium voltage-gated channel alpha subunit 10)
- CNTFR (ciliary neurotrophic factor receptor)
- SCNN1A (sodium channel epithelial 1 subunit alpha)
- NPPA (natriuretic peptide A)
- CLTA (clathrin light chain A)
- UBQLN4 (ubiquilin 4)
- CLUHP3 (CLUH pseudogene 3)
- CHRNA2 (cholinergic receptor nicotinic alpha 2 subunit)
- SFTPC (surfactant protein C)
- TMT1A (thiol methyltransferase 1A)
- ZDHHC11 (zDHHC palmitoyltransferase 11)
- EIF1 (eukaryotic translation initiation factor 1)
- SLC5A5 (solute carrier family 5 member 5)
- FZR1 (fizzy and cell division cycle 20 related 1)
- LILRB3 (leukocyte immunoglobulin like receptor B3)
- NPEPL1 (aminopeptidase like 1)
- CORT (cortistatin)
- SPDEF (SAM pointed domain containing ETS transcription factor)
- SPN (sialophorin)
- SPG21 (SPG21 abhydrolase domain containing, maspardin)
- LIMS2 (LIM zinc finger domain containing 2)
- GIT1 (GIT ArfGAP 1)
- CACNA1S (calcium voltage-gated channel subunit alpha1 S)
- TUBA4B (tubulin alpha 4b)
- FLJ42627 (uncharacterized LOC645644)
- PRB1 (proline rich protein BstNI subfamily 1)
- OR10H1 (olfactory receptor family 10 subfamily H member 1)
- SH2B1 (SH2B adaptor protein 1)
- MUC5AC (mucin 5AC, oligomeric mucus/gel-forming)
- LLGL1 (LLGL scribble cell polarity complex component 1)
- CACFD1 (calcium channel flower domain containing 1)
- PLCG1 (phospholipase C gamma 1)
- MRC2 (mannose receptor C-type 2)
- IL2RG (interleukin 2 receptor subunit gamma)

Decreased expression (97):
AHSA1, AKR1C3, ARHGAP17, ASCC1, BCL7C, BSCL2, C1orf115, CAPNS1, CCT7, CDA, CDCA8, CEP85, CFD, CLK2, COMMD9, DAP, ECH1, EIF2S3, EMC9, ENO2, ERCC2, FKBPL, FUCA1, GALNS, GALR3,
GBA1LP, GLOD4, GOLGA3, GOLPH3L, GPS2, H2BC7, HARS1, IGFBP6, ITFG1, JMJD4, KEAP1, KIF1B, KRT34, LIG1, LSR, LY6E, LZTS3, MAP3K14, MAPKBP1, MGMT, MMACHC, MRPL16, MSRB1, MT1HL1, MTARC1,
NAGPA, NAT9, NCAPH, NOD1, NVL, ODR4, OGDH, OGFRL1, ORC3, P3H2, PAGR1, PALB2, PALS2, PCTP, PKN1, PLTP, POGK, POR, POU2F1, PPT2, PYGB, RAB11FIP1, RASSF1, RBM10, RECQL4,
RNF220, RPUSD2, SCNM1, SCO2, SLC38A12, SLC4A2, SMYD5, SNF8, TARS2, TGFBRAP1, TMEM51, TRAPPC12, TRIM58, TSSC4, TTC23, TWNK, UGDH, USP5, VPS52, WDR6, ZC3H3, ZNF532

Set: cimetidine-1884
